Organism: Mus musculus
Source: Enrichr library RNAseq Automatic GEO Signatures Mouse
Set type: genes differentially expressed between conditions of a GEO RNA-seq study

Up-regulated or higher (250):
6430550D23Rik, 9130230L23Rik, 9330159F19Rik, Abcb6, AC149090.1, AC152063.15, AC182748.3, Acap1, Acer1, Adamts10, Adh4, Ahcyl, Aldoc, Alox5, Amd-ps4, Ang5, Ankrd16, Ankrd24, Ano7, Ano9, Apoc2l, Arhgef39, Asic5, Atf5, Atp5mc2,
Atp8b5, Atrn, Avpr2, Blvrb, C1rb, CAAA01147332.1, Capn9, Cbr3, Ccdc154, Ccdc170, Ccdc61, Ccnl1, Ccnl2, Cd209c, Cdh23, Ces1f, Ces1g, Ces2b, Ces2c, Cfap74, Chrna10, Clcf1, Clk3, Col26a1, Comtd1,
Cox18, Cracr2b, Creb5, Crocc, Ctse, Cyb5a, Cyp1a2, Cyp2c66, Cyp4a10, Cyp4f13, Dclre1a, Defa40, Dnase2a, Dock3, Dtd2, Dtx3, Egfl8, Endov, Ereg, Etv4, Fdx2, Fhip1b, Ftl1-ps1, Gdi1, Ghrl,
Gm10340, Gm11225, Gm12346, Gm12503, Gm12586, Gm13461, Gm15501, Gm15502, GM15662, Gm15710, Gm16071, Gm2026, Gm20605, Gm42420, Gm6170, Gm6548, Gm8688, Gm8797, Gpr108, Gramd1a, Gstm1, Gstm3, Gtpbp2, Gtpbp6, Ppox,
Hmgb2, Hoxb3, Idi1-ps2, Ift25, Ighv3-7, Igkv1-35, Igkv12-38, Igkv12-40, Igkv12-44, Igkv3-1, Igkv3-3, Igkv4-53, Igkv4-56, Igkv4-65, Igkv5-37, Igkv5-45, Igkv6-13, Igkv6-20, Iglc1, Iglc3, Iglv1, Il17rc, Il1r2, Itgb6, Jtb,
Khdrbs2, Klri1, Kmt5c, Krtcap3, Lars2, Lekr1, Leng8, Lhfpl4, Lime1, Llgl1, Lmntd2, Sap25, Lrrc26, Lrrc45, Luc7l, Ly96, Mafg, Marcksl1-ps4, Mcpt4, Metap1d, Mettl17, Mettl25b, Mier2, Mllt11, Mrpl33,
Mrps24, Mt1, Mt2, Muc2, Myom2, Nckipsd, Nme6, Nob1, Npff, Nphs1, Pccb, Pcsk4, Pex11g, Pgk1-rs7, Phf1, Pir, Pkmyt1, Pkn3, Plcd3, Poglut1, Rbp4, Porcn, Ppie, Ptpn18, Ptpra,
Ptprr, Pwwp3a, Qdpr, Rab36, Rabif, Rad9b, Rangrf, Renbp, Rep15, Rftn1, Rgl2, RP23-179K7.3, Rpgrip1, Rpl11, Rpl12, Rpl27, Rpl28-ps2, Rpl29, Rpl31-ps8, Rpl39, Rpl9-ps6, Rps12-ps3, Rps18, Rps21, Rps27,
Rps27a-ps3, S100a6, Scd3, Sdcbp2, Setd4, Sfi1, Sft2d1, Slc1a5, Slc25a40, Slc2a4rg-ps, Slc35a5, Slc43a1, Slc49a3, Smim22, Snrnp70, Sptssb, Sst, Stk25, Stx16, Sumf2, Syt8, Sytl2, Me1, Tff1, Tff3,
Tgfbr3l, Tm4sf4, Tmem191, Tmem256, Tmem88, Tnni1, Tnni3, Traf3ip3, Trit1, Tspyl2, Ttc39b, Tvp23a, Tyw5, U2af1l4, Ulk3, Vamp2, Vill, Vps37b, Vwa7, Wdr90, Wfdc17, Whr1, Ydjc, Zfp414, Zfp692

Down-regulated or lower (250):
Aak1, Abcc4, Acaca, Ackr4, Adgrg4, Adnp, Adra2c, Afp, Ahcy, Alg10, Ankhd1, Ankrd17, Anln, Arfgef2, Arhgap32, Arhgap5, Armh3, Ascc3, Ash1l, Atad2b, Atf2, Atp11a, Atp11c, Atp13a3, Atp2c1,
Avl9, B3galnt1, B3glct, Bdp1, Birc6, Btaf1, Btbd7, C1ra, C1s1, Card6, Cartpt, Cbr1b, Cd300ld, Cdca3, Cdk12, Ceacam20, Cenpl, Cftr, Chga, Chrm2, Clca4b, Col28a1, Cpne3, Crkl, Cyp2j5,
Dchs2, Ddi2, Dipk2b, Dlx1, Dnajc13, Dock1, Dpp8, Dpp9, Dzip3, Eea1, Efr3a, Eif2ak2, Eif4a-ps4, Eif4e3, Elmo1, Emilin2, Enpp4, Ep400, Epb41l2, Epc2, Erap1, Evi5, Fam13c, Fbxo47, Fem1c,
Fhip1a, Fndc7, Frs2, Galr2, Gapdh, Gbp4, Gcg, Gdnf, Gm10036, Gm11847, Gm12070, Gm12693, Gm13597, Gm14434, Gm2445, Gm28437, Gm38303, Gm45234, Gm5431, Gm5559, Gm5786, Gm6969, Gm9531, Gm9762, Golph3,
Gpam, Gphn, Gria3, Hcfc1, Hipk2, Ids, Ighv1-20, Ighv1-42, Ighv2-9-1, Ighv8-12, Igkv10-95, Igkv10-96, Igkv3-4, Igkv3-9, Igkv4-57-1, Igkv5-43, Insyn1, Irgq, Jak1, Kat6a, Katnbl1, Kcnb2, Kidins220, Kif5b, Klf5,
Klra17, Kmt2e, Lig4, Limk1, Lmbrd2, Lmo2, Lmx1a, Lnpep, Man1a2, Map4k3, Mbd5, Mbnl3, Mcoln3, Mfap1a, Mmrn1, Mt3, Mtcl2, Mtf2, Mtm1, Mtnr1a, Mx2, Nanp, Ncapd2, Ncoa1, Npy,
Nr2c2, Nrip1, Nts, Nxt2, Oxct1, Pard3, Pax4, Pbrm1, Pcdhga10, Pcyt1a, Pdcd5-ps, Pdgfc, Pdpr, Penk, Phox2a, Pkn2, Plce1, Ppp1r12a, Ppp2r3a, Ppp3r1, Ppp4r3a, Prkar2a, Prlr, Prr14l, Ptger3,
Ptges3-ps, Ptprk, Pyy, Rab17, Ralgapb, Rasal2, Rbpj-ps3, Reg3b, Reg4, Rfk, Ric1, Ric8b, Rnf141, RP23-145I16.3, Rsph3b, Scn2b, Scrn1, Sema3c, Sema5a, Serinc1, Serpini1, Sirpb1c, Slc41a2, Slc6a15, Slc7a6,
Slfn9, Smc2, Sos1, Sp3, Spen, Sphkap, Stag1, Rp2, Sult1c2, Tab3, Tcf12, Thoc2, Thsd7b, Ticam1, Tlk1, Tmem237, Tmf1, Tmtc3, Tnrc6c, Tph1, Trak2, Trim67, Trpa1, Tsacc, Ttc17,
Ube3c, Ubr3, Ucn3, Uprt, Usp34, Vcl, Vcp-rs, Vip, Vps35, Vwf, Wdfy1, Wdr7, Zbp1, Zbtb20, Zbtb33, Zbtb41, Zcchc12, Zfp1002, Zfp106, Zfp365, Zfp456, Zfp758, Zfp91, Zfp984, Zfyve9

Gene set: Duodenum Intestine-Specific Sd Mutant GSE72762 1
Study: GSE72762
